Organism: Homo sapiens
Source: Enrichr library LINCS L1000 Chem Pert
Set type: genes differentially expressed after treatment with a drug or compound
Resource: https://clue.io/

Up-regulated or higher (45):
- CD84 (CD84 molecule)
- PSMD9 (proteasome 26S subunit, non-ATPase 9)
- EHD3 (EH domain containing 3)
- IFT81 (intraflagellar transport 81)
- HEXA (hexosaminidase subunit alpha)
- ARID5B (AT-rich interaction domain 5B)
- DYNLL1 (dynein light chain LC8-type 1)
- APBB2 (amyloid beta precursor protein binding family B member 2)
- CREBBP (CREB binding lysine acetyltransferase)
- C2 (complement C2)
- BCAT1 (branched chain amino acid transaminase 1)
- APOE (apolipoprotein E)
- FMO5 (flavin containing dimethylaniline monoxygenase 5)
- SORBS3 (sorbin and SH3 domain containing 3)
- BCL6 (BCL6 transcription repressor)
- PLS1 (plastin 1)
- ABI2 (abl interactor 2)
- ASGR2 (asialoglycoprotein receptor 2)
- KLHDC8A (kelch domain containing 8A)
- CDC45 (cell division cycle 45)
- CAPN10 (calpain 10)
- BTBD7 (BTB domain containing 7)
- IFNA2 (interferon alpha 2)
- CREM (cAMP responsive element modulator)
- CFH (complement factor H)
- CIB2 (calcium and integrin binding family member 2)
- TRAPPC6A (trafficking protein particle complex subunit 6A)
- EVA1B (eva-1 homolog B)
- PKP3 (plakophilin 3)
- C5 (complement C5)
- GPR161 (G protein-coupled receptor 161)
- CSNK2A1 (casein kinase 2 alpha 1)
- EZH1 (enhancer of zeste 1 polycomb repressive complex 2 subunit)
- IPO9 (importin 9)
- WASHC4 (WASH complex subunit 4)
- ERAP1 (endoplasmic reticulum aminopeptidase 1)
- GSTZ1 (glutathione S-transferase zeta 1)
- ATP11B (ATPase phospholipid transporting 11B (putative))
- CCDC144A (coiled-coil domain containing 144A)
- AMDHD2 (amidohydrolase domain containing 2)
- PGM5 (phosphoglucomutase 5)
- IL6ST (interleukin 6 cytokine family signal transducer)
- AAGAB (alpha and gamma adaptin binding protein)
- BTG3 (BTG anti-proliferation factor 3)
- CALM1 (calmodulin 1)

Down-regulated or lower (56):
- URI1 (URI1 prefoldin like chaperone)
- FXYD7 (FXYD domain containing ion transport regulator 7)
- IL22RA1 (interleukin 22 receptor subunit alpha 1)
- SMNDC1 (survival motor neuron domain containing 1)
- ATXN2L (ataxin 2 like)
- MRPL19 (mitochondrial ribosomal protein L19)
- REEP5 (receptor accessory protein 5)
- NALF2 (NALCN channel auxiliary factor 2)
- BEX4 (brain expressed X-linked 4)
- HNRNPL (heterogeneous nuclear ribonucleoprotein L)
- DPYSL4 (dihydropyrimidinase like 4)
- EIF1 (eukaryotic translation initiation factor 1)
- PDE4DIP (phosphodiesterase 4D interacting protein)
- NPAS2 (neuronal PAS domain protein 2)
- LHX1 (LIM homeobox 1)
- CDKN2D (cyclin dependent kinase inhibitor 2D)
- DTNB (dystrobrevin beta)
- SHB (SH2 domain containing adaptor protein B)
- FKBP4 (FKBP prolyl isomerase 4)
- OGFRL1 (opioid growth factor receptor like 1)
- GABRE (gamma-aminobutyric acid type A receptor subunit epsilon)
- CAPN2 (calpain 2)
- REEP4 (receptor accessory protein 4)
- GFER (growth factor, augmenter of liver regeneration)
- CCT2 (chaperonin containing TCP1 subunit 2)
- PRKACA (protein kinase cAMP-activated catalytic subunit alpha)
- DKK3 (dickkopf Wnt signaling pathway inhibitor 3)
- PLEKHH3 (pleckstrin homology, MyTH4 and FERM domain containing H3)
- HTR3A (5-hydroxytryptamine receptor 3A)
- FLI1 (Fli-1 proto-oncogene, ETS transcription factor)
- DPP6 (dipeptidyl peptidase like 6)
- ACOX1 (acyl-CoA oxidase 1)
- RBM6 (RNA binding motif protein 6)
- AKT1 (AKT serine/threonine kinase 1)
- TCEA2 (transcription elongation factor A2)
- PSMG1 (proteasome assembly chaperone 1)
- BTF3P11 (basic transcription factor 3 pseudogene 11)
- APMAP (adipocyte plasma membrane associated protein)
- CYP3A43 (cytochrome P450 family 3 subfamily A member 43)
- COBLL1 (cordon-bleu WH2 repeat protein like 1)
- KLHL26 (kelch like family member 26)
- NEU2 (neuraminidase 2)
- AURKA (aurora kinase A)
- RADX (RPA1 related single stranded DNA binding protein, X-linked)
- PAICS (phosphoribosylaminoimidazole carboxylase and phosphoribosylaminoimidazolesuccinocarboxamide synthase)
- RBM15B (RNA binding motif protein 15B)
- CD33 (CD33 molecule)
- AP1S1 (adaptor related protein complex 1 subunit sigma 1)
- SPTAN1 (spectrin alpha, non-erythrocytic 1)
- TNFRSF25 (TNF receptor superfamily member 25)
- TMEM97 (transmembrane protein 97)
- HGF (hepatocyte growth factor)
- APOOL (apolipoprotein O like)
- FOLR1 (folate receptor alpha)
- TNIP1 (TNFAIP3 interacting protein 1)
- KIF18B (kinesin family member 18B)

Gene list: CPC004 VCAP 6H-epitestosterone-10.0
